# Pheniramine

Organism: Homo sapiens
Source: Enrichr library LINCS L1000 Chem Pert Consensus Sigs
Set type: genes differentially expressed after treatment with a drug or compound
Resource: https://maayanlab.cloud/sigcom-lincs/#/Download

Up-regulated or higher (246):
F3 PRPF8 ADO PDAP1 CA8 BCR KRT23 CCL19 HEY2 KRT19 ARHGAP25 PTGES3 LTF GASK1B TPM4 SLC6A1 ALDH3B2 PIP4K2A CCR5 NPEPL1 SERPINB2 PRF1 AURKB GZMH ATAD2
CHP1 RAD23B SERHL2 ALDH1A3 NKG7 SERPINA3 XRCC6 PDE4B RBMS1 TUBB2A CALCRL RAC2 AGR2 ATP5F1B SLC12A2 YWHAZ SOSTDC1 EHF NUAK1 ADH1B KPNA2 TFPI2 DHDDS JAK1 PWP1
TPD52 S100A10 EGR1 GGT1 PTPRM GZMA AZGP1 CNDP2 KLF6 PRDM2 ATP2A3 CAV2 MRPS2 SPARCL1 CD8A CXCR3 ZYX NRP1 FMO1 COL1A2 SNAP25 TAGLN2 CX3CR1 HCLS1 PDZD2
DLD MPO MCAT GZMB SLC16A6 UBE2E3 KLK7 HLA-DPB1 DOCK4 SEC16A AKAP12 TYRP1 PRAME CIB1 SRSF6 ANK2 S100P GGTLC1 S100A11 TMC5 ANXA1 DDX39A MYO5C PMEPA1 AEBP1
VWF SYBU TCP1 GABRP TACSTD2 NFIB TARP YBX3 PALMD HLA-DPA1 TUBB6 FOXC1 PAK6 TIMCC XPNPEP1 PTPRCAP CHRDL1 PTGER2 SRRT TIMP1 CDC42SE1 EGR2 MAOB SPDEF FGF1
LGALS3 SPRED2 LCP2 VANGL1 KMO UFD1 RPP38 ZNF589 WBP11 PTPN7 ZC3H4 FABP7 NRN1 CXCL9 ALDH3A1 SORL1 GGT5 CASP2 FAM120A CALML5 HEY1 GNLY ARPP19 TGFBR2 SORBS1
CSNK2B TTC19 RFTN1 RABEP1 NVL ADIPOQ CIAO3 RBP1 CTSW PAX6 CD34 KLHDC8A CORO1A MCAM CLTC MLPH CDCA3 CAST TRIM14 POSTN ARHGDIB EMP2 NR2F2 CALB1 TUBB4B
COMT RNF167 MCL1 KRT18 COL3A1 ANO1 DLG5 HS3ST1 HNRNPH1 CPT1A MMP7 MLF2 ACTA2 PHKA1 MSMB NOTCH2 ITPR1 COL6A3 CLUH VTCN1 PLEKHM1 DYNC1H1 GUCY1A1 PTGDS GNA13
DHTKD1 A2M BPHL THBS2 ZBTB16 ATF5 FKBP5 TBC1D8 GYG1 SRC CADPS2 ANGPT2 PLN GZMK POLR2I CD59 MYH11 NR2F1 ANXA11 LPXN CD93 SUV39H1 MEIS2 SCYL2 DPEP1
GPM6B PHB2 PCDH9 RTCB MAMLD1 EPAS1 SPOCK2 COL15A1 KCTD20 LPP NCALD NEBL BMI1 KRT5 P2RX5 ATP6V1E1 SET GGCT CRK ITPKB CST7

Down-regulated or lower (246):
P4HA1, FBLN1, PRDX2, TGFBI, TMEM14B, MAN2A1, IGFBP2, PRDX4, APLP1, LBH, COX5B, RAB29, LTBP4, CYTIP, FOLR1, KBTBD11, SELENOP, PLA2G2A, BNIP3, ABCB6, PIGK, MXI1, DAAM2, SLC2A1, MTHFD2,
SCG5, NEU1, ASS1, CEACAM6, IFITM1, SCRG1, SERPINI1, ODR4, BDH2, CCN2, TENT5A, RRAGD, AMIGO2, SMAD7, PTX3, COL6A2, PDGFD, DTX4, CKB, TCN1, SLC30A1, CFTR, TMEM45A, WDR7, PLD3,
SERPINE2, LMBRD1, BANK1, GREM1, MT1G, ENO2, EPHX1, ALAS2, TSPAN7, TNFAIP6, SC5D, FABP1, SEC11A, ISG15, PIM1, CTSL, SLPI, CYP1B1, UST, ARMCX2, VEGFC, USO1, GMNN, AGT, ADM,
PGAM1, ATP6V1D, CLCA4, HSPA6, ODAM, TTR, SLC16A1, AKR1C2, IMPA2, SLC39A14, DEFA4, OLFM4, LY96, RAB2A, GAS6, TIMP3, STK26, JCHAIN, NUPR1, MSLN, GNA15, CLIC2, SLC9A6, FUCA1, ACAT1,
MARCKS, ENPP1, PLPP3, PLOD2, TNFRSF21, SLC11A2, CEACAM8, CCNG1, RTN3, UFL1, RSAD2, LEPR, FKBP1B, TNNT1, CASP10, SCPEP1, AFF1, MFHAS1, ST18, SLC2A5, PKIA, INSIG2, DNASE1L1, ACTC1, PLSCR1,
SELENBP1, SERPINH1, KCNK3, VCAM1, AKAP7, FBXO2, PLAUR, HBB, FAM162A, ARG2, KRT20, STC2, AKAP8L, HACD1, PPP1R3C, UQCRQ, FTH1, HMOX1, CLGN, ANXA3, HBD, CFD, PFKM, HLA-C, DNAJB9,
CA12, SLC19A2, ZNF423, DDIT4, HLA-F, AKR1C3, SEC24A, AKR1C1, CNIH4, BLVRB, RBM47, BST2, CCNG2, TAGLN, ST6GAL1, CAPG, XK, TNFAIP8, CSRP1, SEZ6L2, TMEM126B, ABL1, MS4A3, CLU, HSPA1A,
TXNDC9, SST, BCAM, LAMTOR3, FZD5, PDGFRL, OLFML3, BEX1, ERLIN2, TNFSF10, PHACTR2, CD55, FOXF1, MSRB1, GOLGA8A, ZNF586, IFNGR1, TSPAN12, ZNF331, CLCN3, BMP2, UGCG, MT1X, PTP4A2, COX16,
LIPG, IFIT1, IGFBP5, COX7B, AOC1, HLA-B, MRPL33, LYPD1, PLK2, FAM13A, TNFRSF10B, MAB21L2, FCGBP, YIPF6, ZNF532, NHEJ1, SLC35D1, CXCL14, SSR4, SLC14A1, HERPUD1, ALOX5, IL11RA, PLEKHB1, ACAA2,
GRN, ATP8A1, RWDD1, AKR1B10, TMEM59, AHSP, MINPP1, CDKN1C, ADCY9, ENPP4, CRISP3, VBP1, VEGFA, KLF5, IFI30, TMEM176B, ACKR3, IGFBP3, SLC6A8, TMSB15A, HSDL2
